Gene list: volasertib
Species: Homo sapiens
Database: Harmonizome dataset LINCS L1000 CMAP Chemical Perturbation Consensus Signatures
Set type: small molecule perturbation
Association: gene-small molecule associations by differential expression of gene following small molecule perturbation
Measurement: gene expression by L1000 assay

Increased expression (1):
H2BC12
